Organism: Homo sapiens
Source: CM4AI KOLF21J CRISPRi Gene Perturbation Atlas, Harmonizome

Up-regulated genes (233):
NKPD1, AS3MT, SOST, PROX2, TPPP3, YIPF7, LMF2, NBPF8, BANF2, C12orf75, PTGIR, SPSB3, FOXJ1, ZNF341, GARIN1A, CCN3, LRRC61, ZCCHC18, TRPV6, IFI27L2, PLIN1, BMP5, BHLHE40, IL6, UBE2E3,
ICAM5, CALHM3, MAGEA2, RMI1, GALNT15, METTL25, SHISA8, SLC16A8, NKX6-3, CCDC197, CHRNA9, CATSPERZ, MYLK2, DRC1, CAPSL, S100A14, PPP1R14D, LGI1, PXDC1, GLIPR1L2, NDP, KCNC2, IL12A, CD86, KLK15,
CARD18, PRM1, TSTD1, GOLGA8N, TMEM130, PASD1, CSNK2A2IP, AZGP1, CAPN14, NRM, RPS27L, ITK, MSX1, OLFML1, CEP192, TTBK1, EMCN, LRRC46, MAP3K2, PLA2G2E, KRT3, IRF8, TEX19, OTOP3, SPDYE11,
C1QL2, CFAP97D2, ITGA8, PDIA5, PCDHGA3, TMPRSS15, IGFBP5, ATXN7L2, H2AC1, EXOC6, TRIM7, ZNF503, BRI3, LGR5, VWA3A, ZPLD1, SULT6B1, CFAP119, PLS3, ZNF835, IGFLR1, LOC124906010, CLDN34, DLL1, GSDMA,
PITPNM3, C1orf162, ATP13A5, PHB1, HACD2, OLAH, SELL, AGR3, KLHDC1, NLRP7, OR11A1, DGAT2L6, REP15, CDCA8, EBF2, ADH4, DRD5, EGR4, LRRC14B, MUC16, GPR101, XCL1, ALPG, NT5C1B, XPNPEP3,
ZAR1, PHF3, NR5A1, WT1, SKOR2, FAM151A, CXorf58, RNF125, SERPINA10, MAST4, ARSH, PCID2, SLC51B, WDR87, NTRK2, ART1, TEX13B, FSHR, SLC38A11, PLAU, TIE1, TG, SNCAIP, RHCG, NFE2,
ODAPH, CNKSR1, NKX2-5, CORO6, ITGB3, NEURL3, LUC7L3, DYNC1I1, RAET1G, ALDH7A1, OR2A5, CAPS, ARFGEF1, RNF215, ZNF492, NNMT, APOBEC4, GP1BA, ALDH8A1, FRMPD3, TMED6, RFPL3, CDC14B, POU4F2, PLEKHS1,
CNTN6, CFAP99, PAX4, APLNR, MCM6, SIM2, BAZ1B, XPNPEP2, CLCNKB, ABRA, EBI3, MUC20, C5AR1, SPRR2B, OR2J2, CCN6, BZW2, CXCR5, PPP1R3D, IFIT2, PLCH2, RABEPK, OR2D3, OPRM1, ADGRA2,
DUXB, PLB1, TAGAP, PMP2, UBQLNL, PTPN2, SHISAL1, PRICKLE4, DNAAF1, HGD, VSIG8, CAPN8, ZNF593OS, SPEGNB, BBS5, GLO1, WSB2, SRPK3, CD244, SNX9, TRPT1, OTC, TBCD, KCNJ4, TMLHE,
PCDHGC3, FAM221A, ITGA3, ENDOU, NIM1K, RSPH10B, WFDC13, DNAJC5G

Silenced gene: BARHL1
